Organism: Homo sapiens
Source: Harmonizome dataset NIBR DRUG-seq U2OS MoA Box Gene Expression Profiles
Set type: drug perturbation
Association: gene-drug perturbation associations by differential expression of gene following drug perturbation
Measurement: gene expression by RNA-seq

Increased expression (59):
MYL6, SERTAD1, THOC6, LGALS3BP, LSM7, CD151, RPL8, ATP6V0B, HDAC5, COX8A, C19orf33, HSP90AA1, RPL18A, GUK1, TUBB, URGCP-MRPS24, FES, RPLP1, RABAC1, MYL2, SSR4, PTP4A3, KRT17, PTRHD1, MRPL41,
ITGB5, MAGED1, MFAP2, GSTP1, NME6, SELENOM, PDXK, CDC20, NDUFB7, RPL18, MVP, EIF3C, CRYAB, RPS9, SCAND1, ETHE1, NDUFA11, VPS28, TMEM258, IFITM3, FAU, LGALS1, NNMT, C12orf57, PHPT1,
CPNE1, CST3, RNF181, RPS15, YIF1B, CCT3, KRT18, RHOC, RPL28

Decreased expression (29):
YBX3 NOL7 WBP11 AIG1 SART3 RPL7A ATP6V1A SMG1 MAPK1IP1L SACK1G EIF3L MYRF UBE4B LAMTOR5 SLC25A21 PCBP1 ZNHIT6 EIF3H PRKCSH RAB5A NSMAF LPP SEMA3C MAGEF1 GAR1
AEN SUMO2 IFT54 WDR45B

Gene set: AB-44-GQ28_10uM
Dose=10uM, Vesnarinone, Apoptosis Inducers;Transitional Endoplasmic Reticulum ATPase (VCP, p97) Inhibitors;CDKN1A Expression Enhancers targeting CDKN1A, VCP, PDE3A (Novartis, 5663)
Link: https://pubchem.ncbi.nlm.nih.gov/compound/5663
